Set: doxycycline DB00254 human GSE2624 sample 3075
Species: Homo sapiens
Database: Enrichr library Drug Perturbations from GEO
Study: GSE2624
Set type: genes differentially expressed after treatment with a drug or compound
Resource: http://www.ncbi.nlm.nih.gov/geo/

Up-regulated or higher (242):
ZFP36, HLA-A, IL6, PLAU, YWHAZ, KDM6B, TNF, CLU, NOTCH3, PSME1, DUSP5, CDC42EP4, ATP5MC1, RPS13, CSNK1E, STIP1, DDX21, ANXA2P3, COBL, BTG2, CCL20, TUBB, SOD2, PHB2, MSN,
SLC25A46, CGA, RPS3A, RPL10, AGPAT1, SDC4, PKM, MAFF, NFKB1, TPR, RPL7, OSMR, CYC1, EFNA1, BIRC2, UQCRQ, PHGDH, FASN, RGS16, RAB31, PSME2, RPS17, DENND2B, GRK2, HSPD1,
NBPF9, CXCL2, ATP5ME, LPCAT1, HSP90AA1, DDB1, TRIM16, GNAS, IL7R, DAXX, COPA, BHLHE40, IER2, ANKRD12, RPS18, BCL3, RPS2, RPL19, PTGS2, NRDC, TMEM147, ACTB, TAF15, RPSA2, RPL37A,
PITX1, EIF3M, RHOB, RPS23, HLA-G, PTGES, VAMP1, HLA-C, WBP2, TPTEP1, MBOAT7, MCM2, TNFAIP2, RPL41, HINT1, TMBIM6, HLA-J, ATP1B1, CEBPD, ASS1, HSP90AB1, AQP3, DDOST, RPL14, PRKAG1,
S100A11, RPL30, ACTR2, COX6A1P2, NINJ1, RACK1, HLA-F, GFPT2, JUNB, CFB, RPL12, RNPEP, NARS1, GLO1, MT1E, EI24, KLF10, DTX2P1-UPK3BP1-PMS2P11, WNT6, STOM, TXN, SRD5A1, ATP5F1A, MDH1, YWHAB,
ACADM, VDAC3, PSMD3, PPIA, GAPDH, IFITM3, HSPA5, NNMT, RAC3, CEBPB, SCAMP3, KARS1, PPM1G, CCNG1, SELENBP1, EHD1, SZT2, HGS, IRF1, FOSB, DAB2, IL32, PPP2R5A, OAZ1, PSMC1,
C4BPB, ADCY6, PCLAF, KLF9, CS, IFITM1, ATP5F1C, TMEM59, XPOT, NDUFAF3, NCSTN, ST6GALNAC4, ZBED1, RAC1, TAPBP, CD83, KLF6, CXCL8, SNRPC, JTB, AARS1, MLEC, BLVRB, HYOU1, RAN,
TNFAIP3, PSMB2, CDK2AP2, COX6B1, PLSCR1, PPP1R15A, GCH1, RPS12, ZNF146, RELB, GRM4, PABPC1, RPL38, GAL, ANXA2, KLHL9, IFITM2, CREB3L1, SERBP1, TMPRSS6, PTTG1, KRT18, CXCL3, PARP1, RPS11,
SREBF1, CXCL1, ELOC, CYCS, KYAT1, PFN1, NFKB2, PSMB9, LDHB, SLPI, TNIP1, NFKBIE, PRSS22, MAPK9, RPS6, CTSC, ANP32B, NFKBIA, IER3, LGMN, TNFRSF10B, LTA4H, TRIB1, B2M, SMAGP,
CSF1, EEF1A1, RPS10, EIF4G2, XBP1, PSMA3, KLHDC3, SDCBP, LDLR, RPS29, RPS27, SYNGR2, KLF5, TIMP1, LGALS3BP, TXNRD1, CPNE1

Down-regulated or lower (358):
ACTG1 ACTN1 ACTN4 ACTR3 ADGRG1 ADRM1 AKR7A2 ALDOA ANAPC15 ANAPC5 AP2M1 AP2S1 APLP2 ARFIP2 ARHGEF18 ARL6IP1 ARPC2 ATF4 ATP13A3 ATP5MF ATP6AP1 ATP6V0B AURKB B4GALT2 BAG5
BCAP31 BCLAF1 BIN1 BNIP3L BOP1 BSG BTBD3 BTG1 C1D CA9 CALCOCO2 CALU CAMTA2 CAPN2 CAPZA1 CAV1 CBFB CCN1 CCN2 CCND1 CCT3 CD151 CD55 CD81 CDKN2C
CFL1 CHSY1 CIRBP CKB CKS2 CLIC1 CLSTN1 CLTA COL11A1 COL16A1 COL1A1 COL3A1 COL4A1 COL4A2 COMMD4 COPE COPS6 COX4I1 COX7B COX7C CREB3L2 CREM CRIM1 CSRP1 CTBP1
CTNNB1 CTTN CYB5R3 CYBA CYFIP2 DAZAP2 DBN1 DGKZ DHX30 DNM2 DSTN DUSP1 DUSP2 DUSP4 DUT EBP EEF1A2 EEF1B2 EEF1D EEF1G EEF2 EID1 EIF3CL EIF3F EIF4H
ELOB EMD ENO1 ERF EVX1 EZR FANCG FANCI FAU FEN1 FERMT2 FHL1 FHL2 FIBP FLNA FOXF2 FSCN1 FSTL3 FTH1 FUS GANAB GAS2L1 GDF15 GIPC1 GNG11
GNG12 GPI GPRC5A GPX4 GSTP1 H2AZ2 H2BC12 H4C3 HCCS HES1 HMGN2 HNRNPA1 HNRNPC HNRNPK HNRNPR HPCAL1 HPD ID1 ID3 IGF2BP3 IGFBP4 IGFBP7 IL11 INSL4 ITGB1
JUND KDELR2 KDM1A KHDRBS1 KPNA2 KRT17 KRT7 LAMP1 LGALS1 LMAN2 LOC642817 LOX MAGEA5P MAGED2 MAPK1IP1L MARCKSL1 MCM7 MFAP2 MIF MRC2 MRPS18B MYC MYL9 MYO10 MYO1B
NAP1L4 NDRG1 NDUFB1 NDUFB8 NDUFS5 NDUFS8 NDUFV1 NELFB NME1 NME1-NME2 NME2 NREP NUCLEOLIN NXF1 ODC1 OLFM1 OLFML2A OS9 P4HA2 P4HB PAICS PAIP1 PAM PEA15 PEG10
PFDN5 PFKP PGAM1 PGK1 PICALM PLAUR PLEC PLOD1 PLP2 PLS3 PMP22 POLE3 POLR2L POLRMT PPIB PPP2CB PRDX2 PRDX4 PRMT1 PRSS23 PSAP PSMB4 PSMB5 PSMB7 PSMC3
PSMC5 PTBP1 PTP4A2 PTPA PTPRK PUF60 PXDN RAB5C RAE1 RAPGEF2 RBM3 RBM4 RBMX RGS2 RNPS1 RPL11 RPL13 RPL13A RPL18 RPL18AP3 RPL23 RPL24 RPL27 RPL27A RPL29
RPL34 RPL35 RPL36A RPL4 RPL6 RPL8 RPL9 RPLP0 RPLP2 RPN2 RPS14 RPS15A RPS16 RPS27A RPS28 RPS5 RPS9 RRP1B RTL8C RUNX3 RUVBL2 S100A10 S100A13 S100A2 SCARB1
SCHIP1 SDHA SEC61G SELENOW SEPTIN9 SERPINE2 SERPINH1 SET SFI1 SLC16A3 SLC25A3 SLC25A5 SLC25A6 SLC29A1 SLC30A1 SLC3A2 SLC4A2 SMARCA4 SNORA21 SNRNP200 SNRNP70 SNRPA SNRPD2 SOX4 SPAG7
SPTLC1 SRRM1 SRSF6 STAU1 SUMO3 TAGLN TAGLN2 TAX1BP3 TENT4A TFAP4 TGFBI TIPARP TK1 TKT TM4SF1 TMED3 TMED9 TMEM106C TMSB10 TOMM7 TOP1P2 TPD52L2 TPI1 TPM1 TPM2
TPX2 TRAF4 TRIM28 TRIP13 TRIP6 TRPC4AP TSPAN4 TSPO TUBA1A TUBA3C TUBA4A TUBB4A TUBB4B TUFM TXNIP UBB UBE2S UQCRC1 UQCRH URI1 USP11 USP5 VAPA VCL WDR1
WDR18 WEE1 WWTR1 XPO6 YBX3 YWHAH YWHAQ ZWINT
